Gene list: Imiquimod (hydrochloride)_AN3 CA
Species: Homo sapiens
Database: Harmonizome dataset Tahoe Therapeutics Tahoe 100M Perturbation Atlas
Description: Imiquimod (hydrochloride) perturbation in AN3 CA cell line (Tahoe Therapeutics)
Set type: drug perturbation
Association: gene-drug perturbation associations by differential expression of gene following drug perturbation
Measurement: gene expression by RNA-seq

Increased expression (100):
HSP90AB1 EEF2 PEG10 MEST PRKG1 ZFAND3 TSHZ2 ZEB1 MED13L RPL3 ZMIZ1 KAZN FGFR1 CADM2 NCOR2 GMDS QKI SSBP2 EIF3A RACK1 TPK1 ZMYM2 SFTPA2 ATP11A ELOVL5
KDM5B IMMP2L RNF130 BTBD3 MEOX2 UBAP2L SCD RAB7A TUBB HNRNPC USP9X GSE1 MKLN1 SEPTIN11 TRIO PIK3R1 PHF21A CSDE1 EGLN1 DDIT4 SRRM2 AFF4 PLS3 DLG1 HOXC10
TRPM7 PCM1 LPP RREB1 CCNY EEF1A1 FAM13A FLNA CANX ARHGAP12 PHF3 SREK1 RFX2 CTBP2 WAC KMT2C FGFR2 NCKAP1 RAPGEF6 VIM DYRK1A FARP1 DMXL1 TSC22D1 PRLR
YWHAE LRPPRC YY1 RPL4 CHKA NFIB FKBP5 SYNCRIP UBXN7 PFKFB4 HNRNPH3 MTUS1 LCORL IGF2R LCOR KIF1A RERE PRRC2B EXOC4 PRRC2A JMJD1C FBN1 PUM2 ZNF638 CRY1

Decreased expression (100):
GAPDH RPS6 RPS2 MT2A PTMA RPS8 CENPF TPT1 RPL34 HMGB2 CENPE RPS23 RPLP1 RPS19 IER3 SPAG9 HSP90B1 RPS12 RPL37A RPL38 RPL36 RPL31 PDE4D ERO1A GLG1
HSP90AA1 RPS29 RAD21 FN1 VPS13B RPL35A TOP2A RPL28 SBF2 RPL12 ASPM RPS3 RPL26 RPS25 RPL9 H1-4 KHDRBS1 RPL19 CXCL8 SMG1 FER RPL17-C18orf32 DSCAM RPS10 AKAP12
ASPH RPS27A TMSB10 NAP1L1 NUMB USP34 SCAF11 PDE10A TAX1BP1 PSMA7 RNF19A LMO4 PSMB1 HNRNPA2B1 MALSU1 RPS15 TPX2 RPL5 RPS21 ARL15 IPMK CKAP2 MORF4L2 HECTD4 VIRMA
RPAP2 ARHGAP5 MAP4K3 BOD1L1 USP3 EXOC6B NR2F1 RPS16 PRRC2C SP3 EPS15 STC1 EIF1 CCNG1 DOCK3 ARID2 ERRFI1 SLF2 TMPO ZRANB3 NUCKS1 S100A9 CEP152 ELL2 DHRS3
